Organism: Homo sapiens
Source: Harmonizome dataset Tahoe Therapeutics Tahoe 100M Perturbation Atlas
Set type: drug perturbation
Association: gene-drug perturbation associations by differential expression of gene following drug perturbation
Measurement: gene expression by RNA-seq

Increased expression (100):
TRIO, MTSS1, PLEC, FLNB, SMAD3, MYH9, NRIP1, CEMIP, FOXO1, KIAA1217, PALM2AKAP2, PRELID2, MYOF, MSN, DOCK5, FNDC3B, AOPEP, NEK7, NAV2, ST3GAL6, NCOA3, BCL2L1, RAI14, MACF1, PDLIM5,
BCAR3, BLCAP, AHNAK, OSMR, RIN2, NCOR2, ANKRD33B, ITCH, LAMA5, ABTB2, GPRC5A, HIVEP2, BMAL2, RERE, ANO6, ADAMTS16, KDM6A, FNIP1, GRB10, MEF2A, FLNA, SLC5A3, ARHGAP23, METTL15, DIDO1,
SULF1, SLC6A6, PTK2, SMG1, EFNA5, PICALM, OGT, KLF7, CTNND1, TPM3, EEF1A1, OGA, UBR4, KDM4C, TGM2, CDH11, PARP4, USP9X, HSD17B2, MPRIP, LUZP1, RBM39, TBC1D22A, ZMIZ1, SFPQ,
SEPTIN9, CLIC4, PDE4D, JAG1, SBF2, HUWE1, HIVEP3, NFATC2, ANXA11, CUL4B, DST, BRIP1, ATXN1, FN1, LAMC1, TBC1D8, SMYD3, RASAL2, KIF16B, MBNL1, IL6ST, MEGF6, DOCK9, ETS1, RAB22A

Decreased expression (100):
GAPDH, TIMP3, TMSB10, MT2A, TPT1, PTMA, RPS6, RPS21, RPLP2, RPS8, B2M, RPS3, S100A10, RPS13, RPS19, RPL11, RPLP1, IFITM3, ENO1, RPS12, CLU, RPL12, RPS25, RPL37A, FTL,
RPL37, HLA-B, S100A9, IFITM1, LDHA, S100A6, RPS24, RPL8, S100A2, HSP90B1, RPS23, RPL31, RPL23, NDRG1, RPL7A, RPL19, SH3BGRL3, S100A11, GNAS, RPS29, RPL26, RPS27A, RPL36, CD55, RPL32,
RPL34, RPS14, LMNA, RPS27, CNRIP1, RPL35A, RPL36A, PSMA7, RPL35, KRT17, RPS16, TMSB4X, PGK1, ARL6IP1, MT1X, EIF1, IFI6, COX4I1, HSPA5, RPLP0, LGALS1, RPL28, RPL27A, LOC112694756, RPL5,
PFN1, RACK1, RPS11, IFI27, STC1, RPL9, MARCKS, UQCRB, PPDPF, YWHAB, RPL30, RPL17-C18orf32, RPS17, ID1, ATP5F1E, MDK, RPS5, CAV1, SLC25A5, EIF2S2, NUCKS1, CALR, CSTB, GUK1, RPL18

Set: Eplerenone_Hs 766T
Eplerenone perturbation in Hs 766T cell line (Tahoe Therapeutics)
